Monocrotaline_A-172
Homo sapiens, Harmonizome dataset Tahoe Therapeutics Tahoe 100M Perturbation Atlas

Monocrotaline perturbation in A-172 cell line (Tahoe Therapeutics)

Set type: drug perturbation
Association: gene-drug perturbation associations by differential expression of gene following drug perturbation
Measurement: gene expression by RNA-seq

Increased expression (100):
FBN1, KCNMA1, SOD2, DCBLD2, FNDC3B, AKT3, SPARC, ABCA1, GPC6, TRIO, UBC, ATP13A3, GLS2, AUTS2, TNIP1, SBF2, OGA, ITGB1, DLG1, DPYSL3, SPTBN1, NAV2, SQSTM1, BNIP3L, PRELID2,
MBNL2, CYLD, YWHAQ, PICALM, ADAM17, HIVEP2, TNFRSF10B, COL1A2, HELZ, FMNL2, ANKRD10, PSD3, MYH9, ZNF292, PALM2AKAP2, DCAF6, SDK1, SSBP2, FBXL7, DENND5A, RUNX1, ZEB1, WDFY1, WTAP, FNIP1,
ARRDC3, COL3A1, SEPTIN9, P4HA1, RHOBTB3, SLC22A23, NAMPT, APP, LOXL2, VPS13C, RICTOR, SMG1, OPTN, SOX9, UBA6, FLNB, STC1, CTNNA1, NBAS, MEF2A, AVL9, HUWE1, NAP1L1, UAP1, NT5C2,
DTNA, FTH1, PDK3, KIFAP3, ESYT2, DST, NHS, SLC41A2, BBX, KIAA1217, INSIG2, MMAB, AGPAT5, MXI1, TRPM7, LDHA, ARFGEF3, KMT2E, TRA2A, SETD5, TAOK1, GOLGA4, LIFR, RNF19A, COL5A2

Decreased expression (100):
- VIM (vimentin)
- IGFBP3 (insulin like growth factor binding protein 3)
- TMSB10 (thymosin beta 10)
- ADAMTS6 (ADAM metallopeptidase with thrombospondin type 1 motif 6)
- PODXL (podocalyxin like)
- FN1 (fibronectin 1)
- CDH13 (cadherin 13)
- ABI3BP (ABI family member 3 binding protein)
- CSTB (cystatin B)
- LMNA (lamin A/C)
- COL5A1 (collagen type V alpha 1 chain)
- AKAP12 (A-kinase anchoring protein 12)
- KCNQ5 (potassium voltage-gated channel subfamily Q member 5)
- S100A10 (S100 calcium binding protein A10)
- HLA-B (major histocompatibility complex, class I, B)
- MAP1B (microtubule associated protein 1B)
- PLAT (plasminogen activator, tissue type)
- SLC38A1 (solute carrier family 38 member 1)
- S100A6 (S100 calcium binding protein A6)
- PRSS23 (serine protease 23)
- SLC39A11 (solute carrier family 39 member 11)
- CACNA2D3 (calcium voltage-gated channel auxiliary subunit alpha2delta 3)
- LOX (lysyl oxidase)
- ZC3HAV1 (zinc finger CCCH-type containing, antiviral 1)
- CAVIN1 (caveolae associated protein 1)
- ASPH (aspartate beta-hydroxylase)
- MT2A (metallothionein 2A)
- HSP90B1 (heat shock protein 90 beta family member 1)
- TPM4 (tropomyosin 4)
- GAPDH (glyceraldehyde-3-phosphate dehydrogenase)
- DIRAS3 (DIRAS family GTPase 3)
- SUCNR1 (succinate receptor 1)
- DGKG (diacylglycerol kinase gamma)
- SAMD9 (sterile alpha motif domain containing 9)
- SORBS2 (sorbin and SH3 domain containing 2)
- FLT1 (fms related receptor tyrosine kinase 1)
- CALR (calreticulin)
- PTMA (prothymosin alpha)
- TUBB4B (tubulin beta 4B class IVb)
- IFIT2 (interferon induced protein with tetratricopeptide repeats 2)
- EGFR (epidermal growth factor receptor)
- PLXNA2 (plexin A2)
- IFITM3 (interferon induced transmembrane protein 3)
- ITGA3 (integrin subunit alpha 3)
- AHNAK (AHNAK nucleoprotein)
- RIGI (RNA sensor RIG-I)
- LRRC17 (leucine rich repeat containing 17)
- DCLK2 (doublecortin like kinase 2)
- IL7R (interleukin 7 receptor)
- RRBP1 (ribosome binding protein 1)
- RSAD2 (radical S-adenosyl methionine domain containing 2)
- CANX (calnexin)
- S100A11 (S100 calcium binding protein A11)
- CCND1 (cyclin D1)
- NAV1 (neuron navigator 1)
- MT1X (metallothionein 1X)
- FTL (ferritin light chain)
- SH3KBP1 (SH3 domain containing kinase binding protein 1)
- SPDL1 (spindle apparatus coiled-coil protein 1)
- HLA-C (major histocompatibility complex, class I, C)
- RPS6KA2 (ribosomal protein S6 kinase A2)
- IFI6 (interferon alpha inducible protein 6)
- IFITM1 (interferon induced transmembrane protein 1)
- MX2 (MX dynamin like GTPase 2)
- FMN2 (formin 2)
- OASL (2'-5'-oligoadenylate synthetase like)
- AHNAK2 (AHNAK nucleoprotein 2)
- IFI16 (interferon gamma inducible protein 16)
- ACTG1 (actin gamma 1)
- EFNA5 (ephrin A5)
- TAGLN2 (transgelin 2)
- KIAA1549L (KIAA1549 like)
- MYL12A (myosin light chain 12A)
- PCDH7 (protocadherin 7)
- CKAP4 (cytoskeleton associated protein 4)
- ISG15 (ISG15 ubiquitin like modifier)
- CYTH3 (cytohesin 3)
- FRMD4A (FERM domain containing 4A)
- S100A4 (S100 calcium binding protein A4)
- GADD45A (growth arrest and DNA damage inducible alpha)
- CALM2 (calmodulin 2)
- DKK3 (dickkopf Wnt signaling pathway inhibitor 3)
- KRT81 (keratin 81)
- ABL2 (ABL proto-oncogene 2, non-receptor tyrosine kinase)
- YWHAB (tyrosine 3-monooxygenase/tryptophan 5-monooxygenase activation protein beta)
- NUCKS1 (nuclear casein kinase and cyclin dependent kinase substrate 1)
- B2M (beta-2-microglobulin)
- SASH1 (SAM and SH3 domain containing 1)
- IFIT3 (interferon induced protein with tetratricopeptide repeats 3)
- ARPC2 (actin related protein 2/3 complex subunit 2)
- SYTL3 (synaptotagmin like 3)
- ZMYND8 (zinc finger MYND-type containing 8)
- ZNF217 (zinc finger protein 217)
- COL1A1 (collagen type I alpha 1 chain)
- TPI1 (triosephosphate isomerase 1)
- GNAI2 (G protein subunit alpha i2)
- SDCCAG8 (SHH signaling and ciliogenesis regulator SDCCAG8)
- SEC61G (SEC61 translocon subunit gamma)
- SERPINB6 (serpin family B member 6)
- ZBTB7A (zinc finger and BTB domain containing 7A)
